Organism: Homo sapiens
Source: Harmonizome dataset CM4AI KOLF21J CRISPRi Gene Perturbation Atlas
Set type: gene perturbation
Association: gene-gene perturbation associations by differential expression of gene A following perturbation of gene B
Measurement: gene expression by RNA-seq

Increased expression (213):
ACTL10, TP73, NPPC, NANOS3, TRIM15, GPR151, SIRPB2, MRPL53, PAX7, ARSA, CARD18, SLC6A1, SPDYE6, MEP1A, P2RY6, GJA3, XPNPEP2, RNF17, SLC6A18, CD5, SRMS, TRPV6, GUCY2F, USP50, ETV7,
SPAG8, FAM9B, ZNF764, RNASE9, BTBD16, BTBD19, GPR78, TPH1, OVCH1, THSD1, HCST, CLEC5A, GAGE12H, DPPA3, DRGX, S100A1, HEPHL1, OXT, OR4D9, SPDEF, IRF2-DT, RAG2, UNC93A, PROP1, RIPK4,
CXCL13, SPI1, SLC2A2, MYL10, TSPAN1, ELFN2, H2BC1, SYT15B, CFAP97D2, TENT5D, TERB2, DUSP29, VXN, MINAR2, PLAAT2, CPHXL2, GATA5, CSF3, ASIC4, IDO2, C3orf80, AXDND1, AKR1D1, OR56B2, TEX101,
IRF8, CLDN2, PCDHA7, CATSPERD, OR2AT4, GDF6, C7orf57, PIWIL3, LECT2, SH3TC2, MYH13, TPTE, IL5, CYP3A4, CAPN14, AGXT2, RSAD2, MLIP, KRTAP5-11, CCL27, CCDC154, FBXO39, TBX1, HS3ST6, FEZF2,
CLEC4D, ANKRD62, IFIH1, DHRS7C, ARL13A, AGR2, DMRT2, GSTA1, OLR1, KLK11, EMP1, IRGM, MAMLD1, CPA3, VWA3A, GOLGA6B, CDHR5, AQP7, KCNS1, SERPINB11, GPR12, DNAH10, IL1B, SUPT20HL1, LIME1,
HAMP, HRCT1, GPR61, OR6B1, TRPM2, ALLC, FES, CNR2, IGFBP3, CCNB3, GOLGA8N, TGM1, TGM6, GOLGA8R, GREM1, PF4V1, ART1, UFSP1, LTB4R, LPA, NLRP6, APOL5, CYP2C19, DEFB134, C1orf105,
LY6G6D, PTGDS, NYX, CLEC4A, MAPK11, IDI2, GPR62, C5AR2, MYADML2, ADIRF, TEX35, NUTM2F, PCDHAC1, SKAP1, STARD10, PRICKLE3, POP5, EZR, PHC2, EMP2, BCL2, STAC3, ACTG2, KANK4, TMEM229B,
ADAMTS18, UBE2M, ZNF528, CDK5RAP1, ORC2, CLTRN, MYH3, C22orf15, SBNO1, OSBPL7, RGPD5, C16orf86, CCDC146, ST3GAL5, GALNT14, MRPS2, CEP43, EP300, RASEF, CAB39L, NDUFA10, RBM33, ANKRD39, COP1, GAS7,
ZNF605, CACNB3, ZNF404, NEK8, ATP5PO, RRP12, MYO3B, GDF3, ASB16, CCKBR, LMO4, ZNF280B, STRN

Decreased expression (128):
SPON2 SPINK1 ADAMTS9 RASL10A SBK2 RAP1GAP SV2B TSSK3 CDHR1 LDHD KBTBD12 TREH MFSD6L GABRA2 ZNF792 DHRS2 ETV2 ANPEP RASSF6 MSANTD1 TMPRSS13 TMEM200C GNRHR SLC46A1 RERGL
ADAMTSL2 APBB3 FAM209A XKRX LDB3 UBXN10 NBPF20 SLA HLA-F KCNA3 SEPTIN1 SMIM41 MARCHF10 MPIG6B SCN7A RASL11A EIF4E1B CYP2C8 FOXRED2 OR2F1 CCDC13 ACTA1 REC114 SFRP4 ILDR2
ANKRD65 USP35 GPR39 ARHGAP25 ANGPTL2 KRT18 SLC25A51 KLF9 CIAO2A ASPHD1 P2RX5 ENDOV ZNF619 VPS26B BPHL TRIAP1 E2F3 PCNP CIBAR1 APLF DCDC2 ADORA2A DGAT2 ZIC1 PLSCR2
DLEC1 CCNP CAMK2N1 PLEKHH2 TMEM163 ATP11A PRR13 AK9 TMOD1 NFKBIE IQUB HNRNPA1L2 YIF1A RNF122 FKBP10 ZNF780A ZDHHC14 DCTD RIPPLY3 ALG14 RBFA CTSK CNTN3 CFAP73 FAM78A
ZSWIM6 BTBD17 COL4A2 TRIM33 DEDD2 KLHL42 C11orf68 GRHL2 ZNF674 SMPD2 CCDC184 SOX10 PLPP1 REEP6 SLC25A35 PRKAA2 ZNF157 BRD1 PLPPR3 CCDC59 GNB1L KDSR PYGO2 ANKRD11 GIGYF2
WHR1 ZNF200 H3C10

Gene list: CCIN
calicin. The protein encoded by this gene is a basic protein of the sperm head cytoskeleton. This protein contains kelch repeats and a BTB/POZ domain and is necessary for normal morphology during sperm differentiation. This gene is intronless. [provided by RefSeq, Jul 2008] (NCBI Entrez Gene Database, 881)
